ETC-206_SW 1271
Homo sapiens, Harmonizome dataset Tahoe Therapeutics Tahoe 100M Perturbation Atlas

ETC-206 perturbation in SW 1271 cell line (Tahoe Therapeutics)

Set type: drug perturbation
Association: gene-drug perturbation associations by differential expression of gene following drug perturbation
Measurement: gene expression by RNA-seq

Increased expression (100):
- LDHA (lactate dehydrogenase A)
- ZSWIM6 (zinc finger SWIM-type containing 6)
- POTEF (POTE ankyrin domain family member F)
- INTS6 (integrator complex subunit 6)
- MACF1 (microtubule actin crosslinking factor 1)
- DST (dystonin)
- ENO1 (enolase 1)
- PLOD2 (procollagen-lysine,2-oxoglutarate 5-dioxygenase 2)
- AHNAK (AHNAK nucleoprotein)
- SLC38A2 (solute carrier family 38 member 2)
- HIVEP2 (HIVEP zinc finger 2)
- PALM2AKAP2 (PALM2 and AKAP2 fusion)
- HSP90AA1 (heat shock protein 90 alpha family class A member 1)
- HSP90AB1 (heat shock protein 90 alpha family class B member 1)
- ANGPTL4 (angiopoietin like 4)
- RAI14 (retinoic acid induced 14)
- HMGA2 (high mobility group AT-hook 2)
- UACA (uveal autoantigen with coiled-coil domains and ankyrin repeats)
- LOC102724023 (glutamine amidotransferase class 1 domain containing 3B)
- BCAR3 (BCAR3 adaptor protein, NSP family member)
- AHNAK2 (AHNAK nucleoprotein 2)
- FTH1 (ferritin heavy chain 1)
- PRR16 (proline rich 16)
- MYOF (myoferlin)
- ZBTB20 (zinc finger and BTB domain containing 20)
- SAMD4A (sterile alpha motif domain containing 4A)
- ATM (ATM serine/threonine kinase)
- SVIL (supervillin)
- ENO2 (enolase 2)
- KCNMA1 (potassium calcium-activated channel subfamily M alpha 1)
- BICD1 (BICD cargo adaptor 1)
- MBNL2 (muscleblind like splicing regulator 2)
- HSPA8 (heat shock protein family A (Hsp70) member 8)
- TXNIP (thioredoxin interacting protein)
- PDE8A (phosphodiesterase 8A)
- RBMS1 (RNA binding motif single stranded interacting protein 1)
- ACTG1 (actin gamma 1)
- PRKCA (protein kinase C alpha)
- PRSS23 (serine protease 23)
- PCED1B (PC-esterase domain containing 1B)
- ITGA2 (integrin subunit alpha 2)
- MYH9 (myosin heavy chain 9)
- SMAD3 (SMAD family member 3)
- ANKRD11 (ankyrin repeat domain 11)
- LMO7 (LIM domain 7)
- FLNA (filamin A)
- BNIP3 (BCL2 interacting protein 3)
- RABGAP1L (RAB GTPase activating protein 1 like)
- SH3KBP1 (SH3 domain containing kinase binding protein 1)
- GOSR2 (golgi SNAP receptor complex member 2)
- SIK2 (salt inducible kinase 2)
- CD55 (CD55 molecule (Cromer blood group))
- EIF4A1 (eukaryotic translation initiation factor 4A1)
- TIMP1 (TIMP metallopeptidase inhibitor 1)
- N4BP2L2 (NEDD4 binding protein 2 like 2)
- TBC1D8 (TBC1 domain family member 8)
- SUMF1 (sulfatase modifying factor 1)
- RUNX1 (RUNX family transcription factor 1)
- GPC5 (glypican 5)
- DNAJC5 (DnaJ heat shock protein family (Hsp40) member C5)
- ANXA2 (annexin A2)
- SASH1 (SAM and SH3 domain containing 1)
- ITPR3 (inositol 1,4,5-trisphosphate receptor type 3)
- FMN1 (formin 1)
- MCFD2 (multiple coagulation factor deficiency 2, ER cargo receptor complex subunit)
- ASAP1 (ArfGAP with SH3 domain, ankyrin repeat and PH domain 1)
- KIAA1671 (KIAA1671)
- COL5A1 (collagen type V alpha 1 chain)
- LIMS1 (LIM zinc finger domain containing 1)
- TLE4 (TLE family member 4, transcriptional corepressor)
- EXT1 (exostosin glycosyltransferase 1)
- TSC22D1 (TSC22 domain family member 1)
- ASPH (aspartate beta-hydroxylase)
- PKM (pyruvate kinase M1/2)
- CALR (calreticulin)
- PTPN14 (protein tyrosine phosphatase non-receptor type 14)
- RPS3 (ribosomal protein S3)
- RNF217 (ring finger protein 217)
- CMIP (c-Maf inducing protein)
- HERC4 (HECT and RLD domain containing E3 ubiquitin protein ligase 4)
- MYL6 (myosin light chain 6)
- EIF4G3 (eukaryotic translation initiation factor 4 gamma 3)
- RALY (RALY heterogeneous nuclear ribonucleoprotein)
- UCHL1 (ubiquitin C-terminal hydrolase L1)
- EGFR (epidermal growth factor receptor)
- SLC4A7 (solute carrier family 4 member 7)
- CNKSR3 (CNKSR family member 3)
- KLHL29 (kelch like family member 29)
- DSE (dermatan sulfate epimerase)
- SMAD6 (SMAD family member 6)
- ARHGEF28 (Rho guanine nucleotide exchange factor 28)
- ATXN1 (ataxin 1)
- FBXO38 (F-box protein 38)
- PBRM1 (polybromo 1)
- NTN4 (netrin 4)
- RBBP6 (RB binding protein 6, ubiquitin ligase)
- RAB31 (RAB31, member RAS oncogene family)
- CTNNAL1 (catenin alpha like 1)
- RPL3 (ribosomal protein L3)
- CFAP44 (cilia and flagella associated protein 44)

Decreased expression (100):
- RBM39 (RNA binding motif protein 39)
- VIM (vimentin)
- TAF1D (TATA-box binding protein associated factor, RNA polymerase I subunit D)
- POLR2A (RNA polymerase II subunit A)
- GAPDH (glyceraldehyde-3-phosphate dehydrogenase)
- NUCKS1 (nuclear casein kinase and cyclin dependent kinase substrate 1)
- AP3B1 (adaptor related protein complex 3 subunit beta 1)
- HSPA5 (heat shock protein family A (Hsp70) member 5)
- NIPBL (NIPBL cohesin loading factor)
- SETD5 (SET domain containing 5)
- CLTC (clathrin heavy chain)
- GOLGA4 (golgin A4)
- CANX (calnexin)
- WAC (WW domain containing adaptor with coiled-coil)
- TAS2R14 (taste 2 receptor member 14)
- NAMPT (nicotinamide phosphoribosyltransferase)
- JMJD1C (jumonji domain containing 1C)
- PPFIA1 (PPFI scaffold protein A1)
- RPL35A (ribosomal protein L35a)
- AP2B1 (adaptor related protein complex 2 subunit beta 1)
- NUP58 (nucleoporin 58)
- SMC4 (structural maintenance of chromosomes 4)
- RAB1A (RAB1A, member RAS oncogene family)
- IARS1 (isoleucyl-tRNA synthetase 1)
- HNRNPA2B1 (heterogeneous nuclear ribonucleoprotein A2/B1)
- SMYD3 (SET and MYND domain containing 3)
- ZFAND3 (zinc finger AN1-type containing 3)
- RAB6A (RAB6A, member RAS oncogene family)
- STAT1 (signal transducer and activator of transcription 1)
- TBC1D5 (TBC1 domain family member 5)
- HNRNPH1 (heterogeneous nuclear ribonucleoprotein H1)
- BIRC2 (baculoviral IAP repeat containing 2)
- MARCHF6 (membrane associated ring-CH-type finger 6)
- NAP1L1 (nucleosome assembly protein 1 like 1)
- TMSB10 (thymosin beta 10)
- RAD51B (RAD51 paralog B)
- CBFA2T2 (CBFA2/RUNX1 partner transcriptional co-repressor 2)
- DERA (deoxyribose-phosphate aldolase)
- COPB1 (coat protein complex I subunit beta 1)
- RPS8 (ribosomal protein S8)
- NOP58 (NOP58 ribonucleoprotein)
- PABPC1 (poly(A) binding protein cytoplasmic 1)
- IFIH1 (interferon induced with helicase C domain 1)
- REV3L (REV3 like, DNA directed polymerase zeta catalytic subunit)
- AFF4 (ALF transcription elongation factor 4)
- SCAF11 (SR-related CTD associated factor 11)
- TENT2 (terminal nucleotidyltransferase 2)
- COG5 (component of oligomeric golgi complex 5)
- RPS6 (ribosomal protein S6)
- ZNF292 (zinc finger protein 292)
- WDR45B (WD repeat domain 45B)
- SNX14 (sorting nexin 14)
- THSD4 (thrombospondin type 1 domain containing 4)
- RPL12 (ribosomal protein L12)
- ANLN (anillin, actin binding protein)
- ZC3HAV1 (zinc finger CCCH-type containing, antiviral 1)
- ATF7IP (activating transcription factor 7 interacting protein)
- RPLP1 (ribosomal protein lateral stalk subunit P1)
- MIS18BP1 (MIS18 binding protein 1)
- TM4SF1 (transmembrane 4 L six family member 1)
- VPS13A (vacuolar protein sorting 13 homolog A)
- NFKBIZ (NFKB inhibitor zeta)
- MT2A (metallothionein 2A)
- BRD4 (bromodomain containing 4)
- TRPC4AP (transient receptor potential cation channel subfamily C member 4 associated protein)
- RFX7 (regulatory factor X7)
- SRP54 (signal recognition particle 54)
- FUS (FUS DNA/RNA binding protein)
- PLEKHB2 (pleckstrin homology domain containing B2)
- ITGB1 (integrin subunit beta 1)
- AKAP10 (A-kinase anchoring protein 10)
- CWF19L2 (CWF19 like cell cycle control factor 2)
- YBX3 (Y-box binding protein 3)
- NBAS (NBAS subunit of NRZ tethering complex)
- TPX2 (TPX2 microtubule nucleation factor)
- SPAG9 (sperm associated antigen 9)
- CDKAL1 (CDKAL1 threonylcarbamoyladenosine tRNA methylthiotransferase)
- UBAC2 (UBA domain containing 2)
- IGF2BP2 (insulin like growth factor 2 mRNA binding protein 2)
- CEP95 (centrosomal protein 95)
- WSB1 (WD repeat and SOCS box containing 1)
- DEK (DEK proto-oncogene)
- PPP2CA (protein phosphatase 2 catalytic subunit alpha)
- SREK1 (splicing regulatory glutamic acid and lysine rich protein 1)
- RBPJ (recombination signal binding protein for immunoglobulin kappa J region)
- LRRFIP2 (LRR binding FLII interacting protein 2)
- TMEM123 (transmembrane protein 123)
- MATR3 (matrin 3)
- PRPF40A (pre-mRNA processing factor 40A)
- HILPDA (hypoxia inducible lipid droplet associated)
- RPL19 (ribosomal protein L19)
- XRN1 (5'-3' exoribonuclease 1)
- MAPKAP1 (MAPK associated protein 1)
- RAB5A (RAB5A, member RAS oncogene family)
- PHIP (PHIP subunit of CUL4-Ring ligase complex)
- SMG1 (SMG1 nonsense mediated mRNA decay associated PI3K related kinase)
- FNIP1 (folliculin interacting protein 1)
- HDLBP (high density lipoprotein binding protein)
- RPS24 (ribosomal protein S24)
- LRCH3 (leucine rich repeats and calponin homology domain containing 3)
